Organism: Mus musculus
Source: Enrichr library RNA-Seq Disease Gene and Drug Signatures from GEO
Set type: genes differentially expressed between conditions of a GEO RNA-seq study
Resource: http://www.ncbi.nlm.nih.gov/geo/

Up-regulated or higher (498):
Bltp2, 4833439L19Rik, 6820431F20Rik, Aars1, AC152063, Aco2, Actb, Actr1a, Actr2, Adam19, Adam23, Adarb2, Adgrl1, Adipor1, Afg3l1, Ago2, Agrn, Aldh18a1, Aldh2, Anapc5, Anp32a, Anp32e, Ap2a1, Ap2b1, Ap2s1,
Aplp2, Arf3, Arhgdia, Arpc1a, Arpc3, Atp11a, Atp11b, Atp13a3, Atp5f1a, Atp5f1b, Atp5f1c, Atp5f1e, Atp5if1, Atp5mc1, Atp5mc3, Atp5mf, Atp5mg, Atp5pd, Atp5pf, Atxn7l3, Bak1, Bcat1, Bcat2, Bccip, Birc5,
Bola2, Bzw1, Bzw2, Calm3, Calu, Camkv, Cbx1, Cbx7, Ccdc124, Ccnd1, Ccnt2, Cd59b, Cdh1, Cdk16, Cdk4, Cfl1, Chchd10, Chchd2, Chfr, Chmp4b, Cit, Clcn3, Clstn1, Cmah, Cmtm4,
Cmtm6, Cnot1, Cnot3, Cnot6, Cnpy1, Col4a1, Cox6a1, Cox6b1, Cox6c, Cox7a2, Cox7b, Cox7c, Cox8a, Coxfa4, Csnk2a1, Cyb5r1, Cyb5r3, Nopchap1, Ilrun, Dag1, Dcp2, Dctpp1, Dek, Dhx9, Dnmt3b,
Dnmt3l, Dock6, Dppa5a, Dpy19l1, Dpysl3, Eef1a1, Eef2, Eif2s3x, Eif4g1, Eif4g2, Eif5a, Elob, Emb, Eno1, Eno1b, Epn1, Erdr1x, Erh, Esyt1, Fau, Fbl, Fbxl19, Fkbp1a, Fkbp3, Fkbp8,
Flna, Fn1, Foxo4, Ftl1, Fus, G3bp2, Gabbr1, Gapdh, Gdi1, Ghitm, Gldc, Glo1, Gm10076, Hdac1-ps, Erhrt-ps, Gm10177, Gm10182, Gm10275, H2-T7, Gm10709, Atp6-ps, Uba52rt, GM13225, Zfp980, Zfp981,
Gm13841, Gm15459, Gm15500, Gm17131, Rpl35rt, GM20390, Gm21092, Gm28439, Gm29216, Gm38393, Gm4149, Gm42927, Gm4332, Gm7336, Gm8186, Gm8210, Gm8730, Gm9625, Gnai2, Got2, Gpd2, Grip2, Gsta4, H2ax, H2az2,
H3f3a, Hdac1, Hint1, Hk2, Hmga1, Hmga1b, Hmgb1, Hmgn1, Hmgn2, Hnrnpa0, Hnrnpa2b1, Hnrnpa3, Hnrnph1, Hnrnpul2, Hsd17b14, Hsp90ab1, Hspa8, Hspd1, Huwe1, Icosl, Ifitm1, Ipo5, Ipo8, Itgb1, Kat2b,
Kdm4a, Kdm6b, Kmt5a, Kntc1, Lama1, Lamc1, Lars1, Lin28a, Lrp2, Lrrc2, Lsm4, Macf1, Manba, Map1b, Mapk3, Mars1, Mat2a, Maz, Mbd3, Mbtd1, Mbtps1, Mdk, Megf8, Mga, Mif,
Mki67, Mkrn1, Mllt6, Mov10, Mpdu1, Msn, mt-Atp6, mt-Co1, mt-Co2, mt-Co3, mt-Cytb, mt-Nd1, mt-Nd2, mt-Nd4, mt-Nd5, mt-Nd6, Mtfr1, Mthfd1l, Mthfd2, Mtpn, Myef2, Mylpf, Myl12a, Myl6, Myrf,
Mzt1, Nacc1, Nap1l1, Ndufa10, Ndufa13, Nedd4, Neurl4, Nf2, Nfe2l1, Nid2, Nme1, Nme2, Notch4, Notum, Nphs1, Nr6a1, Nras, Nsd1, Nucks1, Nufip2, Nup210, Nus1, Nutf2, Oaz1, Ogt,
Oxsr1, Pabpc1, Pabpc4, Parp1, Pcbp4, Pcnp, Pcnx3, Pdap1, Pdzd4, Pebp1, Pfkl, Pfn1, Pgam1, Pgk1, Phf21a, Phf5a, Phgdh, Piezo1, Gpi1, Pip4k2b, Pitpnc1, Pkm, Pkp4, Pla2g1b, Pom121,
Pomp, Pou5f1, Ppia, Ppp1ca, Ppp1r14b, Prdx1, Prdx2, Prdx6, Prelid1, Prkaca, Prrc2a, Prrc2b, Prune2, Psat1, Psmb3, Ptma, Ptms, Ptpa, Ptprf, R3hdm1, Ran, Rarg, Rbms2, Rcc2, Rdm1,
Rest, Rex2, Riok3, Rmnd5a, Rnf10, Rpl10a, Rpl11, Rpl12, Rpl13, Rpl14, Rpl14-ps1, Rpl22, Rpl22l1, Rpl23a, Rpl27, Rpl27-ps3, Rpl27a, Rpl28, Rpl29, Rpl3, Rpl3-ps1, Rpl30, Rpl31, Rpl31-ps8, Rpl32,
Rpl35, Rpl35a, Rpl36, Rpl36a, Rpl37a, Rpl38, Rpl39, Rpl39-ps1, Rpl41, Rpl5, Rpl6, Rpl8, Rpl9, Rplp0, Rplp1, Rplp2, Rps12, Rps12-ps3, Rps13, Rps13-ps1, Rps15, Rps16, Rps16-ps2, Rps17, Rps18,
Rps19, Rps2, Rps2-ps10, Rps20, Rps21, Rps23, Rps23-ps1, Rps24, Rps25, Rps26, Rps27, Rps27a, Rps28, Rps29, Rps3, Rps3a1, Rps3a3, Rps4x, Rps5, Rps6kb1, Rps7, Rps8, Rps9, Rpsa, Rpsa-ps10,
Rsrp1, Sall1, Samd4b, Sars1, Sdhc, Sec61g, Selenot, Selenow, Sephs2, Serf2, Shmt2, Slc1a5, Slc25a36, Slc25a5, Slc35e1, Slc38a10, Slc6a6, Slc7a1, Slc7a3, Slc7a5, Smarca4, Smc1a, Smg1, Sms, Snf8,
Snrpd2, Snrpf, Snrpg, Snrpn, Sod2, Spop, Spry4, Srebf2, Srpra, Stmn1, Stmn2, Sulf1, Sumo2, Sumo3, Swi5, Syncrip, Tab2, Taldo1, Tardbp, Tbc1d13, Tdg, Tdh, Tdrd12, Tet1, Tet2,
Tle5, Tma7, Tmbim6, Tmeff1, Tmem259, Tmem38b, Tmsb10, Tmsb4x, Tnpo1, Tomm40, Tomm6, Tomm7, Tpt1, Tra2a, Trh, Trim71, Tuba1a, Tuba1b, Tuba1c, Tuba4a, Tubb2b, Twf2, Txn1, Txn2, Tyro3,
Uba1, Uba52, Ube2s, Ube2v1, Ube3b, Ubtf, Ucp2, Uggt1, Uqcr11, Usf2, Vat1, Vdac1, Yars1, Ybx1, Ybx3, Yes1, Ykt6, Zc3h7b, Zfp532, Zfp57, Zfp600, Zfp106, Zfp740

Down-regulated or lower (497):
Uqcrc2, Rif1, Rpl7a, Cct4, C1qbp, U2surp, Gaa, Slc2a1, Ankrd17, Zc3h18, Psmc3, Psrc1, Cd81, Sptan1, Wdtc1, Ints3, Adrm1, Cdca8, Xab2, Prpf6, Dnaja1, Snd1, Rpl26, Nub1, Eif4a-ps4,
Tmem131, Nefh, Canx, Hsp90aa1, Mrpl45, Anapc1, Srsf1, Rai14, Elp3, Rbbp4, Cct8, Tnks2, Gab1, Trp53, Kpna2, Ubqln1, Sqstm1, Cct7, Washc2, Cd164, H3f3b, Snx5, Srsf2, Timeless, Cct2,
Aqr, Nifk, Mvp, Nmt1, Cdc73, Ass1, Ldha, Gtf3c1, Wdr35, Cdca7, Mlf2, Nop56, Rhoa, Lefty2, Cherp, Puf60, Tox4, Safb, Hmmr, Rps14, Naca, Rars1, Kif23, Rack1, Lrrc59,
Nup107, Copa, Bclaf1, Vdac2, Nucleolin, Mthfd1, Gnl2, Wdr36, Ctsd, Actg1, Srp72, Ddx1, Ptges3, Sec31a, Bms1, Rps6, Hnrnpa1, Pcm1, Odc1, Ruvbl1, Hells, Prkar1a, Supt16, Usp7, Prrc2c,
Tbc1d15, Ccna2, Srm, Ppig, Hnrnpl, Psme4, Gorasp2, Gm9794, Hdac6, Ddx5, Klhl13, Cenpf, Eif4a2, Rpl13a, Hspb1, Ddx56, Hdgfl2, Pdcd6ip, Sf3a3, Mcm3, Plaa, Dpf2, Mcm5, Numa1, Prpf19,
Adsl, Urb1, Nol11, Gspt1, Terf1, Dvl2, Tpr, Eef1b2, Srsf11, Sart1, Smarca5, Tbrg1, Stip1, Eif3a, Ssrp1, Ctr9, Wdr75, Dnaja2, L1td1, Tex10, Ap3d1, Cul1, Ints4, Eif3d, Ftsj3,
Nxf1, Map2k1, Fasn, Pno1, Tubb5, Psmd11, Xrcc6, Utp20, Bex3, Calm2, Ctnnb1, Srsf7, Eif2b4, Cdc20, Pes1, Polr2a, Tjp1, Maged1, Rpl18, Srp68, Mcm3ap, Ubb, AU015836, Hnrnpc, Zc3hc1,
Ube4b, Ankhd1, Gm8797, Dlgap5, Srsf3, Cebpz, Eif4a1, Clta, Psmd6, Tmpo, Grn, Caprin1, Bsg, Prc1, Myh9, Kif20a, Smc3, Fkbp4, Xpo1, Lamp1, Dnajc21, Mybl2, Sec23b, Metap2, Smu1,
Mrpl15, Zwint, Map4k4, Dhx30, Gm6136, Tcf7, Zc3h14, Ptp4a3, Ahctf1, Eif3l, Rrm2, Nup155, Plk1, Mybbp1a, Trp53inp1, Hnrnpm, Anp32b, Rbm17, Ctnnal1, Cyc1, Ruvbl2, Tubb4b, Map4, Vps35, Atad2,
Rsl1d1, Arcn1, Prpf40a, Bub1b, Ddx21, Gtse1, Cdv3, Rbm8a, Pmm1, Ctbp2, Fdps, Top2a, Tagln2, Rad21, Uba2, G3bp1, Eif2s2, Eif4a3, Sltm, Rps6-ps4, Cct3, Atad3a, Cdk11b, Pwp1, Lmnb1,
Kdm5b, Edc4, Mfge8, Ckb, Nmt2, Etf1, Sf3a1, Phb2, Gdi2, Gm10052, Alyref, Gtf2f1, Snw1, Rpl17, Ssb, Rbm39, Las1l, Chd4, Ddb1, Nudc, Nherf1, Sart3, Prpf8, Psmd4, Sf3b2,
Dhx16, Fzr1, Eif4b, Prmt7, Eif6, Trim28, Rdx, Eif3b, Atxn10, Ubr5, Aldoa, Slc25a3, Ddx10, Cad, Nsfl1c, Eif3e, Chd1, Srsf6, Rbm25, Kdm1a, Dnajc8, Cripto, Hnrnpu, Ubap2, Psmc6,
Eif4e, Sohlh2, Immt, Elp2, Ctps1, Tomm70a, Hat1, St14, Mcm6, Thrap3, Slc4a11, Abcf2, Odf2, Nup188, Eif2s1, Top3b, Hdgf, Kif22, Cdc23, Tfcp2l1, Eif5b, Pa2g4, Racgap1, Mcm2, Prpf38a,
Trip12, Snx2, Dnttip2, Atp9a, Pkp2, Aurka, Polr2b, Tcp1, Hsp90b1, Psmd7, Slc2a3, Mt2, Kat7, Eif2b5, Bex1, Drg1, Copb2, Cltc, Tra2b, Glud1, Ubap2l, Xrcc1, Rpl4, Anxa7, Nup88,
Pcna, Psmc5, Kif18b, Scd2, Ppat, Wdr43, Kif11, Tpx2, Ccnb1, Msh6, Ccar1, Ect2, Son, Nop14, Lap3, Sf3b3, Brd8, Tsr1, Wapl, Slc25a4, Ckap2, Psmd12, Dnm2, Api5, Llgl2,
Psmc2, Snap47, Nanog, Snrnp70, Ubxn1, Gga2, Utp18, Calr, Ywhag, Psmc1, Nusap1, Ik, Ncbp3, Ptpn14, Cul4b, Orc1, Fpgs, Nop53, Thoc5, Srrm1, Mcmbp, Slc38a4, Hspa9, Apex1, Ctc1,
Kpna2rt, Glrx3, Ctnna1, Tcea1, Mapk1, Supt6, Impdh2, Hnrnpf, Akap12, Ckap5, Eef1d, Man2b1, Adh5, Fxr1, Bex4, Scaf11, Dctn1, Rbbp7, Ywhae, Hspa5, Faf1, Ubxn4, Umps, Ddx27, Pdcd11,
Ppp2ca, Ncapd2, Cct5, P4hb, Fdft1, Dynll1, Tjp2, Tufm, Srsf4, Hirip3, Cnn3, Brix1, ADSS, Rpl18a, Mcam, Pacsin2, Serbp1, Eef1g, Nop2, Psmd2, Rpl7, Tax1bp1, Ube2z, Pcbp1, Cbx3,
Hnrnpab, Pnn, Bnip3l, Vcp, Eif3g, Gart, Anln, Eif4h, Gemin5, Hmox1, Morf4l2, Dnajc2, Mphosph8, Polr1c, Cdc5l, Sf3b1, Med17, Psmb6, Cap1, Helz, Vim, Stt3a, Prmt5, Ezr, Rnps1,
Sfr1, Ccng1, Txnl1, Gtpbp4, Incenp, Snu13, Mcm7, Supt5, Zfp42, Nolc1, Ebna1bp2, Xrn2, Tfrc, Nasp, Poldip3, Lasp1, Utf1, Heatr1, Ncbp1, Aatf, Ddx3x, Srrm2

Set: 4-hydroxytamoxifen Embrionic stem cells 0.1 uM 8 hrs GSE84953
Study: GSE84953
